Silenced gene: SLC2A1
Species: Homo sapiens
Database: CM4AI KOLF21J CRISPRi Gene Perturbation Atlas, Harmonizome

Up-regulated genes (215):
MROH2A, OTUD7B, CELF3, ADGRL4, ZC3H12B, EFCAB9, KLK5, CYP26B1, RAG1, SOSTDC1, CGA, CEMP1, SLTM, BTBD16, NOS1, ZNF324B, CYLC1, GBP6, PEAK1, LRRC20, CIMIP7, OLFM4, FOXS1, DSP, MUTYH,
GPRC6A, BRDT, PRUNE1, KIF4B, CCN6, KANK1, COL27A1, USP34, SPNS3, RRAGA, PRELID2, RXFP4, SLN, GLYAT, IGIP, TMEM71, CCSER1, FRMPD1, PTPRC, CD274, SH3BP4, ZSWIM2, LAPTM5, SERPINA12, KCNA2,
C2orf69, MYEOV, EPCIP, LRCOL1, FRG2C, DDO, NDST4, SYCP1, PRH2, EZH2, RTL8B, PPP1R42, CCR6, STX11, SBK3, SOX18, TSGA13, CARD18, SIGLECL1, GFI1B, ITIH6, SYT15, CTSE, C7, DYRK4,
SLC22A1, PTPRZ1, TBX1, SAMD11, H3-5, C10orf90, PTPN11, DUSP1, GOLM1, KCNJ3, UPK3BL2, HNF4A, C3orf80, ZIK1, HTR1F, OR52N2, BCL2, ITGBL1, CD300LF, TGM4, NACA2, PFN4, AFF3, OR51I2, KCNK4,
IL36G, PRG2, C22orf31, SYNJ2BP, VWA3B, CFHR3, SLCO1A2, SNRK, C5orf46, BRICD5, AARD, TBX3, PTGDR, ALPG, ARID2, CDK13, SLC17A8, ETV3L, MPO, FGD2, RBMXL3, ADAM20, ABHD1, AP4S1, SDS,
RAB36, THEM4, GNAT3, PCDH8, IL5RA, NUTM2A, EVPL, PTCRA, SYT5, THUMPD2, TBX18, ANKFN1, FEZF2, TRIM10, ZBTB42, FURIN, ATXN7, LHB, MLC1, MUC17, IZUMO3, CPNE7, RLBP1, DSG1, SERTAD3,
MTHFD1, CAPN9, TMEM217, C1orf162, COMMD8, LRP2BP, PRSS38, PCDHGA3, FBN2, MINAR2, DES, SLC22A16, ZNF503, ESAM, TRPV5, TKTL1, NPIPA3, MEIG1, PARP15, MAJIN, POU2AF1, MAP3K1, SMYD1, ACSM1, CYP21A2,
H4C14, HCLS1, ZNF366, GAGE10, PNPLA1, SLC2A2, CLRN1, FAM107A, CHIC1, PCDHGB3, KRT13, SLC6A7, OR52P1, MAGEA12, FRK, PTGFR, GARIN1A, OAZ3, ACTL8, VTN, LOC124906892, STAC, UFL1, RAI14, FPR2,
ADAD2, SRCAP, TGM3, MAPKAPK2, C1QTNF9B, BBS5, HBG2, GLYATL3, GGN, DUOXA1, NCDN, BPIFC, SRD5A2, NOTUM, TRPM8
